Organism: Rattus norvegicus
Source: Enrichr library DrugMatrix
Set type: genes differentially expressed in rat or human cells and tissues after a compound
Resource: https://ntp.niehs.nih.gov/drugmatrix/

Up-regulated or higher (311):
Gbe1, C18h18orf32, Atp5mf, G0s2, ARD1, Glrx3, Cbs, Tmed9, Myl3, Ahcy, Rab17, Id2, Ndufb10, Ndufb5, Mrps30, Psme1, Tbce, Tmem205, Dph3, Sdf2l1, Pfdn2, Itpa, Ugdh, Comtd1, Snrpel1,
Micos10, Cacybp, Slc22a18, Acyp1, Etfb, Tnf, Tmem14c, Rps20, Ces1c, Cyb5a, Exosc5, Amfr, Ldha, Hikeshi, Cox6a2, Rcl1, Tubb4b, Tardbp, Papss2, Pgk1, Yars1, Atp5po, Psmb4, Bcap31, Kank1,
Npm1, Mogs, Eef1g, Osgin1, Cdv3l1, Smim26, Snx3, Prdx1, Eci3, Eef1b2, Adh1c, Gsta2, Hspb6, Cisd1, Rpl35a, RGD1561181, Gstm1, Gsta3, Tmem147, Rexo2, Fam162a, Orm1, Ca2, Hibch, Rpl10a, Aox1,
Hsd17b6, Adsl, Rps15, Psmc4, Apoe, Tubb5, UGT1A6, Usp14, Tmem150a, Serpina10, Tpt1, Bag3, Gclc, Ung, Dnajc3, Gclm, Aadac, Bud23, Mgst1, Txn1, Paics, Acy1, Mrps27, Stmp1, Cox7b,
Mrpl28, Ran, CES5, Nop10, Sod1, Osbpl9, Rps10, Sult2a1, Jagn1, Usp5, Cyp51, Gstp1, Cmbl, Memo1, Cisd3, Hadhb, Mrps35, Chchd3, Hspb8, Psmb7, RGD1564906, Creg1, Ppif, Ddit4l, Rps3a,
Nifk, Apoc1, Hypk, Sult1a1, Lgals8, Ace, Cycs, Rps17, Coq3, Tfb2m, Prdx2, Nomo1, Auh, Grpel1, Hsd17b10, Cyp2e1, Ndufa3, Rps6, Rpl23, Bola3, Cox8b, Ola1, Hspa8, L3mbtl2, Gsr,
Acaa1b, Mrpl17, Atp5mc3, Tmem41a, Mrpl11, Gpat4, Lactb2, Map2k5, Psma2, Stmn1, Atp5pb, Ndufv2, Cavin3, Timm23, Nudc, Tfam, Ppp4r3a, Mrpl27, Rangrf, Pebp1, Selenbp1, Sdhd, Timm8a1, Rbis, Rps7-ps20,
Timm13, Kgd4, Chordc1, Nsun2, Mgmt, Fbl, Esd, Rpl13a, Cox5a, Pbld1, Fth1, Isca2, Mrto4, Zc3h15-ps3, Dcxr, Selenow, Pgrmc1, Hspe1, Slc22a1, Urah, Eif2s1, Psma6, Ppcs, Med21, Rpl21,
Srm, Ndufaf8, Tsku, Fmo5, Pabir1, Pop5, Vdac3, Gstt3, Pnpt1, Hprt1, Chpt1, Pdcd6ip, Rab5if, Ptgr1, Rps11, Ephx1, Cyp1a2, Pdcd2, Ybx3, Fbxo9, Timm21, LOC685548, Reep6, Hp, Cct2,
Ppa1, Psmc1, Alb, Akr7a3, Vdac2, Ipo4, Samm50, Rrm1, Psat1, RGD1563521, Glyatl2, Rpsa, Mcrip2, Rdh16, Eif2s2, Psma5, Timcc, Apoa2, Nqo1, Mrps7, Rps8, Uqcrh, G6pd, Rpl32, Cops9,
Tmem97, Psme4, Bkgd, Bola1, Nme2, Timm10, Acat1, Ciao2a, Rpl29, C1qbp, Nubp1, Psmb3, Tcp1, Ndufs2, Pitrm1, Psph, Mif, Depp1, Gars1, Lrpprc, Adi1, Fastkd2, Ugt2b15, Atp5mc1, Pgam1,
Pdcd6, Actl6a, Rpl6, Mmp14, Rida, Slc25a3, Ndufb7, Rps19, Atp5f1c, Nudt7, Ptcd3, Rps5, Ugp2, Timm10b, Psmd6, Gch1, Nop9, Mrpl18, Phb2, Tnni3, Gnpnat1, Sod2, Akr1a1, Sephs2, Rack1,
Srxn1, Dnajc9, Dctpp1, Mdh2, Rpl39, Acaa2, Ldhb, Krcc1, Ftcd, Btf3

Down-regulated or lower (289):
Mpc1, Tsc22d1, C4bpa, Emc3, Oaf, Gc, Adora3, Vkorc1, Pdia5, Kynu, Cyp7a1, Cyp2c11, Hsd17b2, Nipsnap3a, Cnot8, Cp, Csrp1, Sert1, Ddc, Hacl1, Mst1, Tmem53, Notch2, Nfe2l2, Clec4f,
Slc25a25, Cxcl12, Cideb, Prr14, Itih3, Akr1d1, Zfand6, Reln, Ip6k1, Nt5e, Baat, Pxmp2, Comt, Lsr, Abca8a, C1qb, Abhd2, Cib2, Abi1, Mpnd, Amigo3, Vtn, C2, Slc6a13, Nrep,
Sec23b, RT1-Da, Yipf1, RGD1565157, Asgr1, Dlc1, Tat, Nsdhl, Ibsp, Cul3, Dram2, Pccb, Maob, Zfp36l1, Nupr1, Gnb1, C3, Ei24, Khk, Lman1, HSD3B, Tmem256, Stac3, Sult1e1, Serping1,
Prodh2, Tsen34, Pkdcc, Herpud1, Tmbim6, Cxxc5, Cebpa, Dgat2, Ldhal1, Cdo1, Msrb1, Cyp2c22, Cyp2c6, Lamp2, Gusb, Cd74, Cyp3a18, Bsg, Tmem176a, Ier2, Hspa5, Slc34a2, Cnppd1, Pnp, Acss2,
Etf1, Mat1a, Ca3, Srd5a1, Rnf128, Abcb11, C1qa, Rarres2, Tacr1, Gk, Nme3, Hnrnpk, Fmo1, Ccdc126, Slc10a1, Klf9, Hadh, Nfib, Slc25a30, Ctsf, Wbp2, Mbl1, Fkbp11, Ttc13, Rab29,
Azgp1, Clk4, Diaph1, Avpr1a, Dpagt1, Fads1, Sar1b, Cib1, Fbp1, Plpp3, Serpina3n, Sc5d, Abcc6, St3gal6, Pmvk, Tln2, Ankrd13c, Fabp7, Smpd1, C9, Glod5, Churc1, Fads2, Son, Gjb1,
Proc, Pitpnb, Grhpr, Stard10, P4hb, Vps25, Pecr, Oas1k, LOC120101643, Pigr, Wbp1l, Prph, C1s, Nr1h4, Cdc50a, F10, Pmpca, Dio1, Pgap6, Lcat, Acly, Use1, Aldh3a2, Rnase4, Fetub,
Nrbp2, Sparc, Cela1, Ube2b, Ammecr1l, Lhpp, Acsl1, Agxt2, Pck1, Eif5, Haao, Cyp2a2, C1qc, Bri3, Inhbe, G6pc1, Gamt, Dhtkd1, Scp2, Copb2, Ssr2, Rbp1, Apcs, Glul, Nptxr,
Lrp1, Mtarc2, Mgat4b, Cfi, Hmga2, Fcna, Ctsc, Pah, Aif1, Pklr, Sdc2, Tagln2, Akr1c14, Tspan12, A2m, Tyrobp, Asgr2, Map4k3, Prdx4, Flna, Alcam, Msmo1, Fyttd1, Pemt, Asic3,
Nit2, Mrps5, Rnls, Fcgrt, Ethe1, LOC100125365, Acp2, Ccl6, Pttg1ip, Crem, C4bpb, Gabarap, Kcna2, Ebp, Txnip, Hao2, H1f0, Serpina3m, Npc2, Stat2, Cpn1, Amacr, Puf60, Sec11a, Hrg,
Ldhd, Slco2b1, Ang, Egfr, Nlgn2, Serpina3c, Col18a1, Idi1, Fgb, Smad5, C13h1orf115, Gnmt, Ndufa5, Serpind1, Fndc3a, Selenop, Gmppa, Gck, Irf2bpl, Itih4, Apoa5, Plg, Furin, Ece1, Cyp3a23-3a1,
Otc, Cpb2, Rdh11, Mtarc1, Fasn, Naxd, Ttc1, Dnase1l3, SULT1C1, Apoa1, Pfkfb1, Acadvl, Ehhadh, Spp2

Gene list: Chlorzoxazone-763 mg/kg in CMC-Rat-Liver-1d
